Methotrexate-0.3 mg/kg in Corn Oil-Rat-Kidney-0.25d
Rattus norvegicus, Enrichr library DrugMatrix

Set type: genes differentially expressed in rat or human cells and tissues after a compound
Resource: https://ntp.niehs.nih.gov/drugmatrix/

Up-regulated or higher (326):
Abcb10 Acaa2 Acadm Acadvl Acp2 Acsl4 Acsm2 Actl6a Acyp1 Adamtsl2 Adh1c Adora3 Ahcy Akr1b1 Aldh16a1 Aldh3a2 Ammecr1l Ankrd13c Ankrd37 Arfgap3 Arl8a Arrdc2 Aspg Atp1b1 Atp5f1d
Atp5mc3 Atp5pb Atp6v0b Atp6v1h Babam2 Banf1 Baz1b Bsg Btbd2 Bzw1 C13h1orf116 C18h18orf32 C1qb C1qc C5h1orf210 Calb1 Canx Capn15 Ccn2 Cdc50a Cdhr5 Cdk1 Cdkn1c Cdo1 Cebpd
Chchd3 Chchd4 Chd1l Chmp6 Ciao2a Cib1 Cisd1 Cldn3 Clpx Cnppd1 Col18a1 Col4a5 Cox14 Cox7a2l Cox7b Cp Cpeb4 Creld2 Crem Csrp1 Cstb Ctla2a Ctss Cubn Cul3
Cyb5b Dapk1 Dcxr Defb1 Depp1 Dio1 Dnaja2 Dohh Dpys Dusp11 Dusp2 Echdc1 Echs1 Eef1b2 Eif2b4 Eif2s2 Eif4a1 Eps8 Etnk1 Fam20c Farsb Fasn Fbl Fhl1 Fkbp5
Fmc1 Fth1 Fundc1 G0s2 G6pc1 Gclm Gdi2 Gemin6 Gk Gldc Glod5 Glul Gnmt Gnpnat1 Golga7 Gprc5c Gramd1b Grpel1 Gsta2 Gstm1 Gsta3 Guk1 Hacl1 Hadhb Herpud1 Hipk1
Hoga1 Hprt1 Hspa5 Hspa8 Hspbap1 Hspe1 Iah1 Ibsp Idh3g Igfbp3 Immt Isca2 Isyna1 Kcna2 Kdelr1 Kgd4 Khk Klf15 Klf9 Pnp Kmt2b Lage3 Lama1 Lamp1 Lamtor2
Ldhal1 LOC103690178 LOC120101643 LOC679725 LOC690109 Maf Manf Mccc1 Mcrip2 Mdh2 Med1 Mepce Mfge8 Mfn1 Mgat3 Mgp Mlycd Mmp11 Mmp2 Mrpl42 Mrpl53 Mrpl9 Mrps23 Mrps35 Mrps7
Msrb1 Nat8f3 Ndrg1 Ndufa5 Ndufb11 Ndufb5 Ndufb8 Nfib Nlgn2 Nlrp6 Npc2 Npm1 Nptxr Nr1h3 Numa1 Nupr1 Odc1 Osgin1 Pabir1 Paxx Pbld1 Pck1 Pecr Per1 Pex11a
Pfdn1 Pfdn5 Pgap6 Phb2 Pklr Plekhb2 Plod2 Plpbp Pmp22 Pnpla2 Popdc2 Ppargc1a Ppcs Ppp1cb Ppp1r1b Ppp2ca Ppp3r1 Prdx2 Prodh1 Psma4 Psma6 Psmb7 Psmd12 Psmd6 Psph
Pxmp4 Rab5if Ran Rapgef5 Rarres2 Rbis Resf1 RGD1561181 Rnf181 Rpl10a Rpl12 Rpl23 Rpl39 Rps10 Rps11 Rps17 Rps19 Rps20 Rps3a Rps6 Rraga RT1-DMa Rtl8a Samm50 Sar1b
Sccpdh Scn4a Scoc Scp2 Sdf2l1 Sdf4 Sds Selenof Selenop Sephs1 Sephs2 Shmt2 Slc13a2 Slc25a25 Slc25a33 Slc29a3 Slc2a5 Slc37a4 Slc3a1 Slc3a2 Slc6a12 Slc7a6 Slco1a1 Smad5 Snrnp25
Src Ssna1 Stard10 Sub1 Sult1a1 Taf13 Tarbp2 Tars1 Tbca Tent4b Tff3 Thap4 Timm10 Timm13 Timm23 Timm8a1 Tmed7 Tmem252 Tmem256 Tmem50a Tmlhe Tns1 Trak1 Trir Tsc22d3
Tsc22d4 Tsku Tspan3 Ttc13 Tuba1b Txn1 Txndc12 Txnip Ube2e2 Ubl3 Ubqln1 Ugp2 Uqcc2 Usp2 Usp5 Vmp1 Vps29 Wdfy1 Wfdc2 Wls Yipf1 Yme1l1 Zfc3h1 Zfp354a Zfp746

Down-regulated or lower (274):
Macrod1, Galm, Cd63, Cxxc5, Bri3, Akr7a3, Plcg1, Pacc1, Septin9, Prph, Cx3cl1, Ybx1, Igsf11, H1f0, Hif1a, Galnt11, Apoe, Dgkg, Rbpms2, Ap1ar, Psmd2, Sorbs1, Rpl6, Scrn2, Glb1,
Grhpr, Mat2b, Ak3, Marchf6, Slc22a18, Gatm, Ptpro, Nisch, Tmem51, Slc25a10, Sptlc1, Hbs1l, Plac8, Bkgd, Flna, Cxcl12, Puf60, Agrn, Psmg1, Nid2, Gucy1b2, Abhd17c, Pcca, Sdcbp, PTHR1,
Tsen15, Uap1l1, Umod, Thnsl2, Rps8, Nme3, Pdia3, Xpo7, Rab29, Gstt3, Skap2, L3hypdh, Nme2, Uqcrh, Dus1l, Rab6a, Dock8, Nit1, Sparc, Cltc, Pllp, Ncbp1, Nrep, Smagp, Atrnl1,
Rbbp7, Dennd6a, Pcyt1a, Trappc1, Adi1, Cyp2e1, Tpcn1, Atp5mc2, Lgals8, Nnt, Pon2, RT1-Da, Cryz, Pgam1, Itm2c, Ip6k1, Pts, Anapc5, Cr1l, Fahd2a, Crtap, Enpep, Gnb1, Hnrnpm, Xylb,
Gc, Ezr, Acy1, Ldhb, Mycbp2, Prlr, Ap2m1, Pttg1ip, Ppfibp1, Upb1, Hadh, Ppp1ca, Thada, Podxl, Srsf5, Cpt1a, Tsen34, Mtarc2, Dpp4, Alad, Hnrnpk, Akr1a1, Coa5, Tagln2, Spats2,
Pacsin2, Lactb2, Ppp1cc, Rbp1, Perp, Mogs, Cfl1, Slc25a30, Lypla2, Trim35, Etfb, Fxyd2, Haao, Prdx1, Wdr13, Cdh1, Gclc, Irf2bpl, Cd74, Slc22a12, Wdr83os, Clta, Tmem176a, LOC302085, Nap1l4,
Slc22a2, Rps15, Sdhd, Kank1, Adamts1, Apcs, Oxa1l, LOC689601, Ren, Dyrk2, Nr1h4, Snx6, Sod1, Dusp7, Atp6v1c1, Ptgds, RGD1564906, Pccb, Casr, Myh9, Arl2bp, Lyplal1, Agxt2, Lamtor3, Acadl,
Fsaf1, Sumo3, Abi1, Nudt4, Il33, Gzf1, Ndufa3, Fmo1, Pah, Atp5f1c, Aadat, Calml4, Usp7, Dao, Cxcl16, Retsat, Ndel1, Sult1c2a, Acss2, Rpl29, Mif, Adss2, Palm2akap2, Ppp2cb, Zdhhc16,
Cuta, Tpt1, Ugdh, Lrp2, Xpo1, Rnpep, Ndufaf8, Hao2, Chpt1, Ddc, Map4k3, Eva1b, Wsb2, Ggh, Coprs, Bnip3l, Sdhb, Kmo, Irak1, Atp6v1a, Cwc27, Acp5, Pitpnb, Sfrp2, Eci3,
Psat1, Gabarap, Sostdc1, Cltrn, Vdac2, Mrfap1, Slc39a8, Hrk, Igfbp5, Ces1c, Vdac3, Ptcd3, Pgcka1, Sgta, Folr1, Sft2d2, Epcam, Slc22a1, Spp2, Septin4, Pyroxd2, Fbp1, Ybx3, Cdipt, Gpx3,
Slc7a7, LOC100910973, UGT1A6, Tgm2, Klc1, Marcks, Cnn3, Cbs, Hmgn1, Nomo1, Clns1a, Park7, Rida, Gstp1, Snrnp27, Ehd1, Smtnl2, Eef2, Zfp36l1, Crym, Lrpap1, Mmp9, Slc6a18, Ctsl
